Gene set: Nuclear Envelope Net39 Organization GSE154849 1
Species: Mus musculus
Database: Enrichr library RNAseq Automatic GEO Signatures Mouse
Study: GSE154849
Set type: genes differentially expressed between conditions of a GEO RNA-seq study

Up-regulated or higher (250):
Smurf1, Cxcl12, Myl12a, Nckap5, Tmem64, Zfp346, Fgf1, Armh4, Mamdc2, Ube2g2, P3h4, Prickle1, Inpp5a, Hacd2, Bcam, Ssu2, Fxyd6, Slc38a9, Ccdc66, Supt3, Acat1, Hdx, Strada, Tsc22d4, Gm2011,
Hadh, Npepps, Ano4, Ctnnal1, Acot1, Fasn, Ntn4, Aldh9a1, Epn3, Cpsf7, Decr1, Gm5510, Nfat5, Esrrg, Jam3, Ca3, Rorc, Efr3b, Ulk3, Gk, Arhgap44, Slc25a22, Fam241a, Ndc1, Lgr6,
Itgad, Pmp22, Slc45a3, Xirp1, Prkd1, Ppm1k, Sox10, Lbh, Clic4, Abhd18, Rras, Atp1a1, Glis1, Cilk1, Cmip, Afap1l1, Retreg1, Mtarc1, Atp2a2, Krt2, Nt5c2, Dach2, Slc27a1, Wtip, Enox1,
Net1, Acsl3, Lrrc42, Srsf10, Qtgal, Itgb8, Epb41l4a, Cln6, Patj, Mindy4, Rbm22, Arid5a, Rab15, Amot, Fgf9, Rad9b, Rcan2, Gm19065, Kcnf1, Rab11b, Gcgr, Stom, Cep43, Ppp1r27, Agpat3,
Sidt1, Arhgdig, Tra2a, Actn2, Lpcat3, Fbxw8, Tmem252, Rgs2, Mettl21c, Rfx7, Ttc9, Nceh1, Plpp1, Plpp3, Cenpp, Slc25a17, Cables1, Acsl1, Selenos, Pgghg, Rgs11, Rin1, Gprasp1, Myoz2, Tiam2,
Eci2, Mtcl1, Zfp697, Cd36, Lpgat1, Unk, Slc41a1, Sphk1, Ppfibp2, Il6ra, Slc12a7, Ptp4a1, Lrp13, Slc20a2, Nuak1, Acadl, Retsat, Gm973, Hadha, Tsc22d1, P2rx5, Nsmce2, Acss1, Slc35f5, Pgrmc2,
Atp6ap2, Itgb4, Tmco4, Cidea, Uggt1, Mpdz, Fabp3, Gas6, Slc5a6, Tmem171, Lipe, Rap1gap2, Cyp26b1, Ldlrad3, Ephx1, Pgm5, Snai3, Acaa2, Usp43, Hacl2, Parvb, Hsdl2, Nrbp2, Lgals4, Lamb3,
Drp2, Fggy, Nnt, Tns4, Tmbim1, Ssbp3, Acadm, Tmem82, Nrip2, Camk1g, Syt7, Pank1, Myh3, Mtus2, Trim34b, Myom3, Slco5a1, Cdkl3, Inpp4b, Gsr, Kremen1, Wdr72, Crim1, Fzd9, Fhl2,
Ostn, Neo1, Npr3, Spsb4, Tmem53, Ankrd50, Nxn, Limd2, Kctd9, Plin5, Utp11, Ech1, Fabp4, Kcne5, Fam234a, Gdf10, Acot2, Pacs1, Rbpms2, Espn, Khdrbs3, Idh2, Ankrd2, Usp24, Iba57,
Tmem120b, Ak4, Myh10, Pdlim1, Or51e2, Fgfr1, Slc6a17, Nlrc3, Lpl, Dip2c, Kcnq4, Ldhb, Dixdc1, Nlrp10, Dhrs13, Otof, Tmeff1, Gnrh1, Slc25a34, Rhof, Macf1, Mtx1, Pvr, Rcan1, Whrn

Down-regulated or lower (250):
1110002E22Rik Tnfaip2 Dcun1d1 Naa15 Cd28 Irf2bpl Stk17b Pgk1 Actn3 Prnp Phkg1 Park7 Zng1 Pfkfb4 Rcsd1 Aimp2 Pdgfb Iqcg Proser2 Mdga1 Pygm Ppp3r1 Tmem109 Spast Pdlim7
Rhbdd1 Pfdn1 Suclg1 Ppp1r3a Mrps28 Gpd2 Pgam2 Ufsp2 Mrtfa Pkm A930003A15Rik Hras Scin Ptges3l Plet1 Pnck Atp2b3 Kcnc4 Stbd1 Capza2 Napa Tpbgl Pgm2 Bhlhe41 Wdr59
Pdzd7 Tpi1 Myl1 Acta2 Fitm1 Eno3 Slc39a12 Ank1 Exoc3l4 Fgf11 Map2k2 Memo1 Panx1 Gm12286 Ccdc146 Cacna2d1 Myh4 Plcd4 Zfp24 Mgam Arl3 Satb1 Nexn Pdlim3 Acsl6
Cntnap2 Mrps10 Camk2a Wdr70 Tpm1 BC023829 Hivep2 Camk2b Tbc1d1 Nabp1 Ldha Mrtfb Skil Lsm4 Ola1 Frat2 Cct5 Cxcr2 Aven Ifngr2 Btbd8 Slc16a10 Rnf157 Cib2 Rhbdl3
Plpp7 Dop1b Jarid2 Qdpr Neu2 Ptx3 Atp1a4 Stxbp4 Eif1ax Ppp1r14c Vtcn1 Gpt2 Mss51 Rps11-ps2 Casq1 Ckm Prxl2b Tlcd4 Ube2e1 Plb1 Gadd45a Cacng1 St3gal6 Ddi2 Fbxl22
Klhl30 Gpd1 Hbegf Sh3bgr Atp10a Ing2 Zbtb32 Mstn Lrtm1 Pstpip2 Tirap Fhod3 Pvalb Rsph1 Jph1 Esr1 Gdap1 Snx24 Bpgm Slc37a4 Cby1 D130007C19Rik Ptp4a2 Sfxn3 Nim1k
Kctd15 Klhl33 Tecr Ssr3 Tspan8 Maf Bbln Vamp7 Cited4 Dusp29 Ppm1l Ift27 Hacd1 Rtn4 Prkag3 Aamdc 1700113H08Rik Rtn2 Gprc5c Myoz1 Sdr42e2 Uchl3 Rpp40 Atp1b2 Arhgef6
Itga4 Reep5 Eef2k Pecr Pgm2l1 Hikeshi Nfyb Pgpep1l Vcf1 Dhrs7c Eml5 Gm11581 Ndufaf6 Rxrg Metrn Me3 Sox6 Pitpnm3 Zfp493 Mafa Metap2 Slc16a3 Mtln Acsl4 Eepd1
Trdn Eif4e Phkb Gm8565 Eml1 Tmem101 Tdrp Mylpf Prps1l3 Ccng1 Xrcc5 Krt222 Snph Strbp Trim55 Fcer2a Lcmt1 Adora1 Nudt18 Dnajc12 Micu3 Slc8a3 Mapk8ip1 Idh1 Sypl2
Caprin2 Ano5 Ppp3ca Gabrd Capzb Atp8a2 Slc25a19 Prkab2 Mpp3 Rragd Ubald2 Mybph Ube2d1 Tmtc1 Gys2 Actc1 Map2k6 Drap1 Slc38a4 6430571L13Rik Lhpp Macir Cyp4f39 Pdf Mlec
